CASP9
Homo sapiens, Harmonizome dataset LINCS L1000 CMAP CRISPR Knockout Consensus Signatures

caspase 9, apoptosis-related cysteine peptidase. This gene encodes a member of the cysteine-aspartic acid protease (caspase) family. Sequential activation of caspases plays a central role in the execution-phase of cell apoptosis. Caspases exist as inactive proenzymes which undergo proteolytic processing at conserved aspartic residues to produce two subunits, large and small, that dimerize to form the active enzyme. This protein can undergo autoproteolytic processing and activation by the apoptosome, a protein complex of cytochrome c and the apoptotic peptidase activating factor 1; this step is thought to be one of the earliest in the caspase activation cascade. This protein is thought to play a central role in apoptosis and to be a tumor suppressor. Alternative splicing results in multiple transcript variants. [provided by RefSeq, May 2013] (NCBI Entrez Gene Database, 842)

Link: https://ncbi.nlm.nih.gov/gene/842
Set type: gene perturbation
Association: gene-gene associations by differential expression of gene A following perturbation of gene B
Measurement: gene expression by L1000 assay

Increased expression (249):
MAP7, FN1, PEG10, PCP4, TIMP3, CREB1, GPX3, NBPF10, SKIC2, RXRA, ANXA3, GNAS, AZGP1, DYNLL1, ZNF91, NAV2, LIPG, CXCL9, KANK1, H2AZ2, TACSTD2, NEAT1, HMGCS1, CCNL2, TNS3,
PDGFC, RRBP1, TTN, SVIL, ELN, ADGRF5, TGFB3, COL9A2, PHACTR2, AKR1C2, WASL, COL4A3, ALDH3A2, FLRT3, NXN, YME1L1, PER3, FCN1, CKM, ACTC1, PLK2, BAZ2B, RALGDS, MLPH, AMOTL2,
RHOB, STK26, TUG1, CCNA2, SERPINB8, ABCB6, AKR1B1, NCOA3, PNN, EXT1, REEP1, AGT, TAGLN, FRY, KDM5D, DAPK1, EXPH5, EFNB2, RAPSN, TARDBP, PILRB, KRT7, GATA6, IFNAR1, TFAM,
PON3, ASGR2, UBR4, LDOC1, BCAT2, SRPRA, TBL1X, PDLIM3, AUTS2, REC8, CILP, PLIN2, ACTA1, WSB1, STAM, NOTCH2NLA, MN1, NOTCH2, CXCL10, DHCR7, ENPP1, SLC38A1, JMJD6, KMT5B, KCTD14,
AEBP1, HNRNPH3, NUMA1, NKTR, TLK2, GSTT1, SYNJ2, PTP4A3, TIMM17B, HACD1, PLBD1, SEC16A, ITGA8, ATP7A, ESF1, CPB1, INPPL1, CDK11A, ZSCAN18, PLN, PXDC1, TPSAB1, PAX6, CLGN, RERE,
IGHMBP2, COL16A1, MARCHF6, CNPY3, MYO5C, CHKA, SLC47A1, CADM1, MEIS2, LCAT, ENC1, MAP4K5, SC5D, RRAGA, ALDH8A1, NFATC3, SLC29A1, C7, RIN2, ENO3, FGFR1, TMEM260, CXCL11, SNRNP70, KAZN,
SQLE, DVL1, ARID1A, SPIN1, ADGRA3, DHRS2, RAD23B, CDC42EP3, SLCO1B3, ZMIZ1, NOTCH1, TRIM44, SERPINB2, KLK11, SON, SRRM2, NUAK1, DYSF, CHD7, PTGIS, APOA2, ATG4B, INTS6, PIEZO2, CHD8,
KLHL41, LTF, SLC22A3, FMO3, SERPINA7, RGS16, CASD1, RPRD2, DES, PAN2, TRIM13, ZBTB20, IPO9, SMAD7, HP, SORT1, RHOBTB3, PAXBP1, BHMT2, COL4A5, NPEPL1, ACSL3, MS4A6A, FXYD6, SPEN,
CYBB, MBL2, CROCCP2, YTHDC1, MB, TNNC1, SOX11, MYH10, G6PD, PSRC1, P2RX1, KIF5B, FUS, CRISPLD2, DICER1, ACSS3, PBX3, MAGED1, GLS, ZBTB35, MMP2, MAP1B, LGALS8, ANKRD17, PDLIM5,
ARHGEF10L, ARG1, IDO1, AP3D1, DNAJA3, PRG2, LGR4, GNA11, DACH1, G0S2, PERP, DUSP10, CCND2, ELF5, FRS2, KCTD12, ECHDC2, FOXA2, FBXW2, AKR1C1, PGGHG, FGL2, PLXNB2, SLC39A6

Decreased expression (250):
DAXX, CA2, TFF1, CEACAM7, PI3, GRB7, SPINK1, ADIRF, MT1X, MT1F, FCGBP, EEF1A2, HOXB7, NTRK2, CHP1, ZNF395, KRT20, EDN3, SLC26A3, MT1G, FXYD3, EIF5A, RARRES1, MME, LGALS4,
TMT1A, HEPH, NT5E, DHRS9, MT1H, HOXC6, MMP1, WNT5A, PDZK1IP1, ISG20, RNASET2, CXCL14, MT1E, TSPAN1, ANPEP, MXI1, CHN1, MT1HL1, MAB21L2, CEACAM5, IL1R2, CXCL8, ADD3, CLCA4, GPA33,
GOLM1, HSD11B2, PDCD4, TFF3, IFI16, SRGN, MDFIC, GREM1, PLK1, ETHE1, ECI2, CARMIL1, LEFTY1, ZG16, ADAT1, TPM2, CIAO3, MDK, SPRR3, TNFAIP6, SMAGP, LINC00623, CRYBG1, ANXA1, CLCA1,
CXCL12, CA12, EIF2S3, CLTB, XPO7, PCOLCE, DIRAS3, SLC4A4, STK17A, MMP3, IGFBP6, MT1M, RGCC, LCMT1, NTS, MT2A, GMDS, CFH, PLTP, MUC2, CHEK2, ITM2C, IL15, FKBP11, MMD,
SPINK5, TMEM59, JCHAIN, PCSK5, IGFBP2, GPR137B, DSG3, GRAMD2B, BHLHE41, SLC6A8, SEMA5A, DRAM1, SERPINB9, SLC1A1, PLAU, MAL, RBM34, CYBA, CXCL5, STOM, PRAME, LY96, VSNL1, PFKFB3, S100A7,
SI, TSPAN8, CXCL6, PBLD, IFI35, SRPX2, SLC22A4, LAGE3, RAB13, PLP1, RAMP1, EVI2A, NETO2, MYO1C, SLC16A1, ETFB, FABP1, CIB1, GALNT12, STEAP1, SUCLG2, EIF4EBP1, IFITM1, PRKD3, GCNT3,
PPARG, LPAR1, CRABP2, MS4A12, JPT1, STON1, FGF2, NEFM, PLGRKT, REG1A, BIRC3, RPS6KA2, PSAT1, MEP1A, C1orf54, RPP40, IFIT1, BAMBI, CDCA4, MUC13, DCUN1D1, PDE1A, GYPC, TRIM14, SFRP1,
UCHL1, FAR2, ALDH5A1, NDUFB5, LRRC19, IMPDH2, GRAMD1C, FABP5, KRT15, EGR3, SERPINB6, DHRS3, MGLL, PRKCA, MFAP5, CLDN8, RCAN1, ERAP2, AK5, HSPA2, LMO2, TPBG, ZFP36L2, GUCY2C, BLNK,
PIK3IP1, JADE2, ANXA11, POLDIP2, EPS8, IL7R, IGBP1, UQCRC2, PTGES, AKAP12, CDKN2C, AOC1, PCCA, ADO, TNFAIP8, CALML4, MSX1, LRP4, LCP1, DHRS11, DEFA5, ATRAID, KCNJ2, MBOAT2, ADAM12,
CAMK2N1, TMEM45A, PITPNC1, BID, RAB29, PLIN3, PLPPR4, TWIST1, CEMIP, RAB40B, MX2, RPS6KA1, GUCA2A, RGS10, GPX1, TP53I3, GAP43, GTF2E1, DUOX2, H2AC6, ID1, NAT1, HFE, CRYM, SPINT1
